Gene set: Betamethasone dipropionate_HepG2/C3A
Species: Homo sapiens
Database: Harmonizome dataset Tahoe Therapeutics Tahoe 100M Perturbation Atlas
Description: Betamethasone dipropionate perturbation in HepG2/C3A cell line (Tahoe Therapeutics)
Set type: drug perturbation
Association: gene-drug perturbation associations by differential expression of gene following drug perturbation
Measurement: gene expression by RNA-seq

Increased expression (100):
- IGF2 (insulin like growth factor 2)
- SERPINA1 (serpin family A member 1)
- C3 (complement C3)
- SERPINA3 (serpin family A member 3)
- GPC6 (glypican 6)
- APOB (apolipoprotein B)
- ERRFI1 (ERBB receptor feedback inhibitor 1)
- MATN3 (matrilin 3)
- AKAP12 (A-kinase anchoring protein 12)
- FKBP5 (FKBP prolyl isomerase 5)
- TNS1 (tensin 1)
- MYH9 (myosin heavy chain 9)
- RPL3 (ribosomal protein L3)
- VEGFA (vascular endothelial growth factor A)
- MAP4K4 (mitogen-activated protein kinase kinase kinase kinase 4)
- FGA (fibrinogen alpha chain)
- MRTFA (myocardin related transcription factor A)
- LPP (LIM domain containing preferred translocation partner in lipoma)
- NKD1 (NKD inhibitor of Wnt signaling pathway 1)
- DNAH17 (dynein axonemal heavy chain 17)
- LAMB1 (laminin subunit beta 1)
- CRLS1 (cardiolipin synthase 1)
- ACTR3 (actin related protein 3)
- FGL1 (fibrinogen like 1)
- KRT8 (keratin 8)
- AKAP13 (A-kinase anchoring protein 13)
- LAMC1 (laminin subunit gamma 1)
- ATP1A4 (ATPase Na+/K+ transporting subunit alpha 4)
- H6PD (hexose-6-phosphate dehydrogenase/glucose 1-dehydrogenase)
- BCL2L1 (BCL2 like 1)
- FKTN (fukutin)
- FBF1 (Fas binding factor 1)
- ARHGAP9 (Rho GTPase activating protein 9)
- MYO1E (myosin IE)
- LUC7L3 (LUC7 like 3 pre-mRNA splicing factor)
- LDLRAD4 (low density lipoprotein receptor class A domain containing 4)
- MT1E (metallothionein 1E)
- FGG (fibrinogen gamma chain)
- IFNGR1 (interferon gamma receptor 1)
- HIVEP2 (HIVEP zinc finger 2)
- IGFBP1 (insulin like growth factor binding protein 1)
- CPEB4 (cytoplasmic polyadenylation element binding protein 4)
- HUWE1 (HECT, UBA and WWE domain containing E3 ubiquitin protein ligase 1)
- TF (transferrin)
- ABCA1 (ATP binding cassette subfamily A member 1)
- FAT1 (FAT atypical cadherin 1)
- IMMP2L (inner mitochondrial membrane peptidase subunit 2)
- TNS3 (tensin 3)
- SLC38A2 (solute carrier family 38 member 2)
- DIAPH1 (diaphanous related formin 1)
- EEF1A1 (eukaryotic translation elongation factor 1 alpha 1)
- GLIPR1 (GLI pathogenesis related 1)
- POTEF (POTE ankyrin domain family member F)
- VIL1 (villin 1)
- BRD4 (bromodomain containing 4)
- VCL (vinculin)
- GPAM (glycerol-3-phosphate acyltransferase, mitochondrial)
- HSPA8 (heat shock protein family A (Hsp70) member 8)
- PDGFC (platelet derived growth factor C)
- FHIT (fragile histidine triad diadenosine triphosphatase)
- C1D (C1D nuclear receptor corepressor)
- SMOC1 (SPARC related modular calcium binding 1)
- RASAL2 (RAS protein activator like 2)
- DSPP (dentin sialophosphoprotein)
- SLC35F5 (solute carrier family 35 member F5)
- MCL1 (MCL1 apoptosis regulator, BCL2 family member)
- CDC42BPA (CDC42 binding protein kinase alpha)
- SBNO1 (strawberry notch homolog 1)
- MAPK1 (mitogen-activated protein kinase 1)
- AGAP1 (ArfGAP with GTPase domain, ankyrin repeat and PH domain 1)
- EIF4G1 (eukaryotic translation initiation factor 4 gamma 1)
- ARHGEF10L (Rho guanine nucleotide exchange factor 10 like)
- ECE1 (endothelin converting enzyme 1)
- VPS72 (vacuolar protein sorting 72 homolog)
- CSGALNACT2 (chondroitin sulfate N-acetylgalactosaminyltransferase 2)
- SKIL (SKI like proto-oncogene)
- HS2ST1 (heparan sulfate 2-O-sulfotransferase 1)
- ACTG1 (actin gamma 1)
- DCDC2 (doublecortin domain containing 2)
- SMAD3 (SMAD family member 3)
- RAD51B (RAD51 paralog B)
- IL6ST (interleukin 6 cytokine family signal transducer)
- EIF4B (eukaryotic translation initiation factor 4B)
- CCT6A (chaperonin containing TCP1 subunit 6A)
- DNAH5 (dynein axonemal heavy chain 5)
- KMT2D (lysine methyltransferase 2D)
- DISC1 (DISC1 scaffold protein)
- MBNL3 (muscleblind like splicing regulator 3)
- SPIDR (scaffold protein involved in DNA repair)
- FER (FER tyrosine kinase)
- NPTN (neuroplastin)
- REV3L (REV3 like, DNA directed polymerase zeta catalytic subunit)
- SFPQ (splicing factor proline and glutamine rich)
- TP53INP1 (tumor protein p53 inducible nuclear protein 1)
- KIF26B (kinesin family member 26B)
- CAMKMT (calmodulin-lysine N-methyltransferase)
- IPO7 (importin 7)
- USP9X (ubiquitin specific peptidase 9 X-linked)
- NRP1 (neuropilin 1)
- NMT2 (N-myristoyltransferase 2)

Decreased expression (100):
SERPINE1, ACSL4, TPT1, GAPDH, GPC3, APOA2, PLOD2, FTL, RPS8, SPTBN1, ELL2, TM4SF1, RPLP1, RPS6, RPL35A, MAN1A1, RPS24, FNDC3B, RPS19, PTTG1IP, KDM3A, RPL11, H1-0, RPL12, HSPA5,
VPS54, ERO1A, TMEM123, ATP1B1, RPS27A, RPL37A, SDC4, NAP1L1, TFPI, FRMD5, RPL34, SESTD1, ENO1, DCBLD2, GNAS, CCL20, RPL32, IGF2BP2, MARCKS, TCF7L2, ATXN1, HSP90B1, EXT1, ARL6IP1, APOE,
RPLP0, TAX1BP1, KMT2E, TRIM26, WDR45B, STAU1, RPS14, RPL19, RPS16, RPS29, DDIT4, RERE, EML4, GNAQ, AFDN, RPL37, DLG1, PTMA, JMJD1C, PEG3, NIPBL, RPS17, PABPC1, GDF15, DOCK4,
DTNA, EPS8, SRRM1, IRF2BP2, SOD2, FAM162A, GCC2, SLC6A14, WDFY2, MT2A, AMBP, RAB1A, RPS12, NR6A1, TBL1XR1, P4HA1, RPS6KA3, SLC38A1, PERP, APOC1, RPS5, EIF3A, ANKRD12, ARID4B, RPL13A
